Gene set: Docebenone
Species: Homo sapiens
Database: Enrichr library LINCS L1000 Chem Pert Consensus Sigs
Set type: genes differentially expressed after treatment with a drug or compound
Resource: https://maayanlab.cloud/sigcom-lincs/#/Download

Up-regulated or higher (247):
EFHD1 RIMS3 SERPINB9 GGT1 MED13 CFH IDO1 ERLIN2 FNDC3B PCP4 ST3GAL5 TOP1 ARL8B CHAC1 DGKZ CXCL14 SRGN PRPF40A RUNX1 HSPH1 PGAM1 ADA2 PRTN3 CASP7 DIO2
CHMP6 KMT5B TCF4 ITM2B TOR4A ITGB1BP1 AGR2 NOS3 PHF11 ADM ATP2A3 MZB1 ABLIM1 CDS1 IKZF1 EML3 FBN2 CREB1 NPY1R GPRC5A JAM3 RDX WNT5A SCGB2A2 AP2B1
KRAS EMP3 TRIM36 SLC26A3 TPP1 FKBP1B DEPP1 TCIM HCLS1 RAB2A SUPV3L1 CREB3L2 TSPAN8 IFI27 LRRN3 SPIN1 ADAM9 RGS4 MUC1 RALGDS PEG3 LRRC59 GFI1 MMP12 JAK1
IKBKE CXCL1 BSG GSTA1 GALNT6 MED1 WFDC1 GSTA4 RELB TRAPPC8 KLHL9 CTNND2 ZDHHC13 UBE2M GZMB ZEB2 SRPK2 MAP3K5 HOXC6 SPAG4 RNASE1 VTCN1 KAZN JCHAIN PSD4
ERBB2 EPHB4 GPER1 IPO5 ITGA8 SERPINF1 FGFR1 EPCAM SOX9 SREK1IP1 EDNRA CHST2 RNASE2 CDC25B GANAB RND3 GNA11 CD59 MYO10 NEBL HOXB2 ANKRD12 ALCAM PDIA5 FOCAD
NXF3 EZR RNH1 CLEC3B PIP CCN2 FGFR4 ASNS RNF167 TMC5 CSTA FAM3C AZGP1 GALC SUB1 PHACTR2 PLPP2 DCN NELL2 EDEM1 NXT2 PRKAR2B AEBP1 CD36 CYBA
MAPKAPK2 NCKAP1L PGGHG AZU1 FST SMARCD3 ZNF589 BCL3 GJA1 CXCL13 VWA5A ING3 PRKAR1A CCL8 CHMP4A SERHL2 NCOA3 CCP110 POU2AF1 NUDT9 PDHX AKR1B10 CTSG IGLL1 PCDH9
ELMO1 ZC2HC1A INTS6 PLXNC1 PPP1R13B ENC1 RAB11FIP1 UCHL3 KLF10 HNRNPM PTK2B SLC7A5 SLC44A4 RAB4A PLAU LGALS1 HSD17B12 VLDLR DLG1 OPN3 SLC7A11 HBB HMGCS1 LYPLA1 RB1
EFNB2 TPD52 ARAP2 PLK1 SIRPA CD27 ASH2L FOSB FRZB NUP85 PIP5K1B TMEM35A STAR NR0B1 MAPK13 EIF5A DDHD2 PRKCZ PTHLH RFC3 DLX5 PTBP3 ACP5 RRS1 CYP17A1
SLC7A1 IL2RG TALDO1 FUT8 SEL1L3 SPINT2 UBE2E3 NRIP3 NTRK2 FKBP14 CDK14 CD79A HLA-DQA1 PAEP CDCA4 GNLY LTB HOXB5 ALDH5A1 PEX11A LYZ TCL1A

Down-regulated or lower (243):
AASS, ABCB1, ABCC4, ACKR3, ACSL1, ACTG2, ADAT1, ADCY1, ADH1B, ADH5, ADO, AHR, ALDH1A3, APEX1, ARHGAP32, AUTS2, AXIN1, BACE2, BBS4, BCHE, BICC1, BLVRA, BNC2, BTG3, C3,
C7, CA12, CALR, CD58, CDC42EP3, CDH6, CEMIP, CFI, CHRDL1, CNIH4, COQ8A, CPE, CRYBG1, CTNND1, CX3CR1, CXCL12, CYFIP1, DCT, DDX21, DEPTOR, DFFB, DGKD, DHRS2, DMTF1, DPYSL3,
DST, DUSP2, DYNLRB1, DYNLT3, EGFL6, EMP2, EMX2, ENO2, ENOPH1, EPS8, ESR1, FGFR3, FGGY, FLNB, FN1, FOXG1, FOXJ3, FUCA1, GALNT12, GHR, GLDC, GPR161, GTF2IRD1, GYPC, HAT1,
HEATR1, HEBP2, HK1, HMGB2, HNMT, HNRNPL, HPGD, HPGDS, IARS2, IFIT2, IFT27, IGF1, IGF2BP3, IGFBP3, IGFBP4, IMP3, ISG15, JUP, KANK1, KCNS3, KLHL23, KRT13, LAMA4, LAMB1, LEFTY1,
LIPT1, LMO2, LPL, LRRFIP1, LY6E, LY86, LYPD1, MEIS2, METRN, MFAP5, MICALL1, MINDY1, MRPL39, MS4A4A, MSLN, MT1H, MT1HL1, MT1X, MT2A, MUC5B, MYCL, MYOF, NAE1, NANOG, NCAM1,
NDRG2, NOP2, NPDC1, NPRL2, NR2F6, NT5E, OPHN1, OXA1L, PACSIN3, PAXBP1, PCBP1, PCLAF, PCNA, PDE10A, PDGFC, PDLIM3, PDLIM5, PFDN4, PHLDA1, PHLDA2, PIK3C2B, PITX1, PLLP, PLN, PLSCR3,
PLSCR4, PLXNB2, PMEL, PNP, PODXL, PPP1CB, PRKCA, PRKX, PSMA2, PTGIS, PTX3, PUF60, QPRT, RAB13, RAMP1, RBBP8, RBM34, RBP4, RBPMS, RHBDF2, RMND1, RNF128, RNF24, RPL14, RPS4Y1,
RTN1, RXYLT1, S100A2, SAMD4A, SAP30, SCG3, SCG5, SCGB2A1, SCNN1A, SCUBE2, SEMA4C, SERPINE2, SESN1, SETBP1, SEZ6L2, SF3A2, SLC12A8, SLC24A3, SLC2A6, SLCO2B1, SLIT2, SMAGP, SNAI2, SNAP25, SORBS1,
SORL1, SOX11, SPARC, SPINK1, SPRY1, SPTLC2, SRPX, ST18, STON1, SVIL, TACC1, TBPL1, TCN1, TCTN1, TFF1, TGFBR2, THAP11, THEM6, TIMP3, TMEM243, TMOD1, TMSB15A, TNFRSF11B, TNFSF10, TNFSF4,
TOX, TPM4, TRAF5, TRIT1, TSPAN4, TUBA4A, TXNL4B, UBE3B, UCK2, USP10, VCAM1, WT1, YBX1, YWHAB, ZFHX3, ZNF281, ZNF32, ZW10
